LJP006 HS578T 24H-XMD-1150-10
Homo sapiens, Enrichr library LINCS L1000 Chem Pert

Set type: genes differentially expressed after treatment with a drug or compound
Resource: https://clue.io/

Up-regulated or higher (134):
H2BC12, SIK1, H2AC25, STXBP1, IFI6, ZNF331, VNN1, SHTN1, THBD, F11R, TPST2, PAPSS2, EEF1A2, TRPS1, EGR1, FGF9, BTG2, ME1, BRD2, SDCBP, CCDC85B, LAGE3, MAF, CCNG2, H1-2,
KIF1A, SDC2, SERPINF1, CCND1, PIK3R3, ITGAV, ATP2B1, CKS2, KLHL21, MAN1C1, GEM, GCA, NEU1, NDRG1, GDPD5, MTSS1, IDI1, FZD7, MSMO1, ETV1, H2BC12L, HSPA1A, ARG2, RXYLT1, KDM3A,
SPTSSA, TXNRD1, SELENOP, GPX2, BLNK, PNP, FAM50A, ATF3, RPS6KA1, NR4A3, ADIRF, SRPX, PCDH9, LGALS3, PAPSS1, TUBB2B, H2BC8, AP3D1, CDKN1A, HGF, ROBO1, INSIG1, H2BC21, HP, MKNK1,
NFAT5, DLK1, BCL11A, MIR22HG, LAMB1, PLEKHB1, HSPA6, HAMP, MEF2C, FOSB, TOB1, DNAJC6, C14orf132, CLIC5, BSG, SEMA3C, GLS, BNIP3, H2BC5, COX7A1, SLC12A2, NR4A2, STX1A, SAT1, PLA2G15,
SULT1A1, SQSTM1, TENT5A, LGMN, CDC42BPA, GPNMB, MAPRE2, YPEL5, PIP5K1B, DSE, LDLR, FUCA1, ODC1, PLCG2, INSR, TFRC, HMOX1, MYO6, PPP3CA, WIPI1, MAN1A1, CYFIP2, PTGDS, RBP4, DKFZP586I1420,
CDH1, RSRP1, NPC1, DNASE1L3, ZFP36, ASMTL, H2AC6, ID1, CRP

Down-regulated or lower (142):
- ABLIM1 (actin binding LIM protein 1)
- ALDH3A1 (aldehyde dehydrogenase 3 family member A1)
- APOBEC3B (apolipoprotein B mRNA editing enzyme catalytic subunit 3B)
- APP (amyloid beta precursor protein)
- AQP3 (aquaporin 3 (Gill blood group))
- AURKA (aurora kinase A)
- AZGP1 (alpha-2-glycoprotein 1, zinc-binding)
- BIRC5 (baculoviral IAP repeat containing 5)
- C6orf62 (chromosome 6 open reading frame 62)
- CASP1 (caspase 1)
- CBR3 (carbonyl reductase 3)
- CCNA2 (cyclin A2)
- CDC25A (cell division cycle 25A)
- CDC45 (cell division cycle 45)
- CDC6 (cell division cycle 6)
- CDH2 (cadherin 2)
- CDK1 (cyclin dependent kinase 1)
- CDKN2C (cyclin dependent kinase inhibitor 2C)
- CEACAM6 (CEA cell adhesion molecule 6)
- CEP55 (centrosomal protein 55)
- CHEK1 (checkpoint kinase 1)
- CNN1 (calponin 1)
- COL4A2 (collagen type IV alpha 2 chain)
- COL5A1 (collagen type V alpha 1 chain)
- CXCL10 (C-X-C motif chemokine ligand 10)
- CXCL14 (C-X-C motif chemokine ligand 14)
- CYB561 (cytochrome b561)
- DHFR (dihydrofolate reductase)
- DKK1 (dickkopf Wnt signaling pathway inhibitor 1)
- DTL (denticleless E3 ubiquitin protein ligase adapter)
- DUT (deoxyuridine triphosphatase)
- EDN1 (endothelin 1)
- EGFR (epidermal growth factor receptor)
- EIF5A (eukaryotic translation initiation factor 5A)
- ERAP2 (endoplasmic reticulum aminopeptidase 2)
- FAIM (Fas apoptotic inhibitory molecule)
- FANCG (FA complementation group G)
- FEN1 (flap structure-specific endonuclease 1)
- FGFR3 (fibroblast growth factor receptor 3)
- FOXM1 (forkhead box M1)
- FXYD3 (FXYD domain containing ion transport regulator 3)
- GBP1 (guanylate binding protein 1)
- GINS1 (GINS complex subunit 1)
- GPR171 (G protein-coupled receptor 171)
- GSTA1 (glutathione S-transferase alpha 1)
- HMGB2 (high mobility group box 2)
- HOXA10 (homeobox A10)
- IDO1 (indoleamine 2,3-dioxygenase 1)
- IFI16 (interferon gamma inducible protein 16)
- IFITM2 (interferon induced transmembrane protein 2)
- IFRD2 (interferon related developmental regulator 2)
- IGFBP3 (insulin like growth factor binding protein 3)
- IGFBP7 (insulin like growth factor binding protein 7)
- IGLJ3 (immunoglobulin lambda joining 3)
- IGLL3P (immunoglobulin lambda like polypeptide 3, pseudogene)
- IKBKE (inhibitor of nuclear factor kappa B kinase subunit epsilon)
- INAVA (innate immunity activator)
- JADE2 (jade family PHD finger 2)
- KIF18B (kinesin family member 18B)
- KRT17 (keratin 17)
- KRT5 (keratin 5)
- KRT6A (keratin 6A)
- KRT7 (keratin 7)
- LAMA3 (laminin subunit alpha 3)
- LGALS3BP (galectin 3 binding protein)
- LMNB1 (lamin B1)
- LRIG1 (leucine rich repeats and immunoglobulin like domains 1)
- MAD2L1 (mitotic arrest deficient 2 like 1)
- MAGOH (mago homolog, exon junction complex subunit)
- MCM10 (minichromosome maintenance 10 replication initiation factor)
- MCM2 (minichromosome maintenance complex component 2)
- MCM3 (minichromosome maintenance complex component 3)
- MCM4 (minichromosome maintenance complex component 4)
- MCM5 (minichromosome maintenance complex component 5)
- MCM6 (minichromosome maintenance complex component 6)
- MELK (maternal embryonic leucine zipper kinase)
- MTHFD1 (methylenetetrahydrofolate dehydrogenase, cyclohydrolase and formyltetrahydrofolate synthetase 1)
- MYBL2 (MYB proto-oncogene like 2)
- NBN (nibrin)
- NIBAN1 (niban apoptosis regulator 1)
- NMI (N-myc and STAT interactor)
- NNMT (nicotinamide N-methyltransferase)
- NNT (nicotinamide nucleotide transhydrogenase)
- NUP62 (nucleoporin 62)
- NUSAP1 (nucleolar and spindle associated protein 1)
- PAIP1 (poly(A) binding protein interacting protein 1)
- PARP2 (poly(ADP-ribose) polymerase 2)
- PBK (PDZ binding kinase)
- PCLAF (PCNA clamp associated factor)
- PDLIM2 (PDZ and LIM domain 2)
- PDZK1 (PDZ domain containing 1)
- PDZK1IP1 (PDZK1 interacting protein 1)
- PLAAT4 (phospholipase A and acyltransferase 4)
- PNMA2 (PNMA family member 2)
- POSTN (periostin)
- PRC1 (protein regulator of cytokinesis 1)
- PSMB8 (proteasome 20S subunit beta 8)
- PSMB9 (proteasome 20S subunit beta 9)
- PSMC3 (proteasome 26S subunit, ATPase 3)
- PSPH (phosphoserine phosphatase)
- PTGIS (prostaglandin I2 synthase)
- RAD51 (RAD51 recombinase)
- RAD51AP1 (RAD51 associated protein 1)
- RASGRP1 (RAS guanyl releasing protein 1)
- RFC2 (replication factor C subunit 2)
- RFC3 (replication factor C subunit 3)
- RFC4 (replication factor C subunit 4)
- RNH1 (ribonuclease/angiogenin inhibitor 1)
- RPS11 (ribosomal protein S11)
- RRM1 (ribonucleotide reductase catalytic subunit M1)
- S100A11 (S100 calcium binding protein A11)
- SFN (stratifin)
- SHCBP1 (SHC binding and spindle associated 1)
- SMC2 (structural maintenance of chromosomes 2)
- SORBS2 (sorbin and SH3 domain containing 2)
- SORBS3 (sorbin and SH3 domain containing 3)
- SPDL1 (spindle apparatus coiled-coil protein 1)
- SULF1 (sulfatase 1)
- SUV39H1 (SUV39H1 histone lysine methyltransferase)
- TACSTD2 (tumor associated calcium signal transducer 2)
- TAGLN2 (transgelin 2)
- TGFB1I1 (transforming growth factor beta 1 induced transcript 1)
- TK1 (thymidine kinase 1)
- TLCD3A (TLC domain containing 3A)
- TNFAIP2 (TNF alpha induced protein 2)
- TNFSF10 (TNF superfamily member 10)
- TNS3 (tensin 3)
- TOP2A (DNA topoisomerase II alpha)
- TOPBP1 (DNA topoisomerase II binding protein 1)
- TP53 (tumor protein p53)
- TRAC (T cell receptor alpha constant)
- TRIP13 (thyroid hormone receptor interactor 13)
- TRIP6 (thyroid hormone receptor interactor 6)
- TSPAN4 (tetraspanin 4)
- TYMS (thymidylate synthetase)
- UBE2C (ubiquitin conjugating enzyme E2 C)
- UMPS (uridine monophosphate synthetase)
- USP1 (ubiquitin specific peptidase 1)
- VCAN (versican)
- WARS1 (tryptophanyl-tRNA synthetase 1)
- WNT5A (Wnt family member 5A)
- ZWINT (ZW10 interacting kinetochore protein)
